Organism: Homo sapiens
Source: Enrichr library Sciplex Drug Perturbation Signatures 2025
Set type: genes differentially expressed after treatment with a drug or compound
Resource: https://jaspar.elixir.no/

Up-regulated or higher (499):
TNFRSF12A, RBPMS, GAPDH, FAM53B, MMUT, ABLIM1, RNF114, SQSTM1, ARL15, ERGIC1, ATG7, FOXN2, CUTA, RPLP1, KIF26B, RPL18A, LRRC8B, GALNT1, EIF4G3, PDE8A, NEDD9, AP2S1, CAMK2G, RPL23, GON4L,
PRAG1, SEC23IP, ERC2, TUBA1A, RNASEK, RPSA, SIPA1L2, BRI3BP, ZNF217, PSMD1, TBC1D9, NAA50, MBOAT1, LYRM4, FARP1, RPL27, ZNF331, EFL1, RAD9A, FAM76A, PPIA, RHPN2, KAT6B, TOP3A, DNAJC13,
XPR1, PTMA, SEPTIN9, DSPP, RAP1B, KIF5B, RPS20, DEGS2, RPL9, P4HA1, RPL35A, ERCC6L2, EMC4, ANKRD17, CD164, RC3H2, LOC112694756, SLC22A23, S100A13, HACD2, NINL, RPL18, CPNE3, IRX3, PRRC2C,
PGPEP1, RRAS2, SLC12A2, TOP2A, CAMK1D, MTCL2, CHCHD3, RPS3, SYTL2, UTRN, SKP1, PLXND1, RPL13A, QPCTL, AREG, PLS1, SEC22A, MARCHF6, LATS2, UBL4A, ZBTB46, TNRC18, SH3BGRL, FOXJ3, RACK1,
TTL, ERBB4, RNF115, ACBD6, BCOR, POGZ, TTC21B, ARF1, NUDT3, EIF4EBP2, ARL3, FAXDC2, UBE2H, SDC4, SLC12A9, ERBB3, DYNLT3, PARPBP, XBP1, FRMD5, IFT43, ADCY1, SATB2, MRPL13, NEMP1,
PSD3, EVL, SRGAP1, FAM107B, SETDB1, ATF7IP2, DENND4A, INPP4B, PTPN12, DDX5, CYB561, ACTG1, ESYT2, ARTN, AGR3, VPS8, FAM217B, YPEL2, ACOT7, SH3GLB2, WASF2, COL12A1, CTNNA1, RPL37A, VAV3,
PRKG1, ZC3H13, CENPB, CLTB, RNF130, NCOA1, AGO2, RPL12, AHNAK, YIPF4, SMIM14, FLNA, TPM4, NRAS, HSF1, BRD1, NTMT1, HIPK3, MNAT1, VCL, FKBP5, RPLP0, CDYL, CAPN1, SCAF8,
RPS5, NDUFB7, KPNA6, DOCK4, TNPO3, ARID4B, GPRC5A, NALF1, PTGES3, RPS16, MEIS1, MAP3K13, PLXDC2, SPIDR, ABHD2, SCRN1, ATXN1, HNRNPA1, TIPARP, HADHA, NMD3, TBC1D8, NEBL, HSPB1, CDK13,
OAZ1, DPP8, PDE7A, TANC1, GFRA1, LGALS3, NPEPPS, DENND1B, ZFP36L1, WEE1, GMDS, MEPCE, ACTR2, CASP8AP2, PSMD6, DDHD1, ADGRL1, RPL29, MDM2, KANTR, NOC2L, CCNY, PDE4D, NUSAP1, MIA3,
RPS2, CAND1, ULK1, KTN1, LY6E, CST3, KIAA1671, WDR19, MSL2, SERINC5, PDIA4, RPS7, MACO1, EPS8, CLSTN2, KLF12, ADRM1, PTMS, SLTM, NONO, RPL38, NAALADL2, ATRNL1, CSDE1, BRF1,
GRN, ZNF609, LONRF2, STXBP5, BICDL1, RAB3GAP1, BTN3A3, PALLD, CAMSAP1, SPTBN2, MAP3K11, CD63, RAB10, EPHA7, OSGIN2, RPL11, SPTSSB, DDB1, TCF12, BMP7, NAV1, NDUFB4, PFN1, HNMT, RPS4X,
CMPK1, DSTN, RPS6KB1, CAMSAP2, SEZ6L2, ST6GALNAC2, FTSJ3, ATOSA, AFF4, SLC39A6, NRCAM, FKBP4, IGFBP5, UGT2B15, TFF1, PTPN1, ZNF3, TM9SF2, ZCCHC10, RAB31, LSG1, PLEC, CNOT4, RCOR3, ATP5MC2,
RPS6, NUP88, SPOPL, COX4I1, SSBP2, HNRNPR, YME1L1, UGDH, KAT6A, CERS6, STARD10, RBM6, EEF1A2, HEATR6, CNIH1, ZNF91, LURAP1L, TLK2, SLC75A1, SLC26A2, RALY, TPR, DYRK1A, EML1, CCN5,
CSPP1, ZNF565, ERLEC1, OXA1L, ATF7IP, TAF2, CNOT2, SEC13, MFSD11, NPAS3, COL4A5, SPPL3, CYB5B, HNRNPA2B1, PTPRG, FBXL17, PHPT1, TRERF1, GNG5, SMAD3, ARL6IP1, ARHGDIA, PIK3R1, CORO1C, IER3,
BCAS1, FGD4, VRK3, RPL28, LATS1, PDIA6, HECTD1, BTBD1, RPS9, ERBIN, CTSD, DAD1, FN1, IL1RAPL2, MLPH, MAN2A1, SGMS1, UBA52, ATXN7L1, PDCD4, DDX41, HSP90B1, RPS29, PATJ, MROH1,
KRT80, MYOF, EPS15, NT5DC3, EEF2, SFMBT2, RHOBTB3, SREBF2, RPL19, ALCAM, ZNHIT1, PPP3CA, RERG, ITGA2, DLGAP4, RBM3, RABGAP1, GULP1, RSL1D1, ZNF292, CEP170, UBAP2, FBXO11, TBX2, FTH1,
CLK3, PCNA, CTBP2, FNBP4, PCED1B, NDUFB2, RPS27, RPS21, CLSTN1, CCDC186, RNF19A, ULK4, TMOD3, SULF2, COG4, MSI2, TRAM2, IGF1R, MTFR1, RPL15, SLC24A3, DNMBP, DOCK8, NSMCE2, PNPLA8,
RHOA, H1-10, DAAM1, MACC1, FOXK2, FNBP1, RNFT1, SOX4, LRP10, RPS3A, ZNF33A, ATP2B1, KATNIP, KBTBD2, RSL24D1, ATP1A4, AEBP2, UBC, ITFG1, PTK2, PTPRK, ZNF652, SDK1, RPS27A, CD9,
VPS72, OGDH, HS6ST3, TANC2, KIAA0232, MED14, MAP4K4, IQANK1, CDPF1, CLU, EMP2, WIPF1, MAPK14, SNX29, PABPC1, SEC61A1, CLIC4, MYCBP2, RPS6KA3, HPCAL1, VPS26C, ZNF804B, ITGB5, DOCK5, ABI1,
RERE, KRT8, CAPNS1, CASTOR2, CNOT10, LOC102724023, EML2, CTNNA3, ROBO1, ARHGAP5, COL5A1, DDRGK1, HIRIP3, JMJD1C, MYO5C, AAK1, PPP1R12A, RFX7, KRT19, SEC63, MARCKS, YWHAZ, PPM1D, RPL3

Down-regulated or lower (498):
ABCB9, ABI2, ABL1, ABR, ACER3, ACLY, ACSL3, ACTN4, ACYP2, ADAM17, ADAMTS19, ADAR, ADCY9, ADD1, ADNP, AGAP1, AGO3, AGR2, AHCTF1, AKAP1, AKAP10, ALMS1, ANKIB1, ANKRD11, ANO10,
ANP32B, APBB2, APP, ARHGAP11B, ARID1B, ARID4A, ARPC2, ARPP19, ARSG, ASPM, ATAD2, ATP11C, ATP8B1, ATP9A, ATRN, ATRX, ATXN2, ATXN7, BAZ1A, BCAS3, BCAS4, BLTP3B, BPTF, BRCA1, BRIP1,
BSG, CA12, CA4, CADM1, CALR, CAMK2D, CAP1, CBX5, CCDC47, CCNF, CCNI, CCSER1, CCT2, CCT3, CD81, CDC73, CELSR1, CENPI, CENPP, CEP128, CERT1, CHD7, CHD8, CHD9, CHLSN,
CHML, CHPF, CHURC1, CIP2A, CKAP4, CKAP5, CLASP1, CLNS1A, CMIP, CMSS1, CMTM4, CNKSR3, COBL, COG5, COMMD10, COX6C, CREBBP, CRTAC1, CTNND2, CTTN, CUEDC1, CUX1, DAG1, DCAF10, DDAH1,
DDX27, DDX6, DECR1, DHX15, DHX9, DICER1, DLC1, DLGAP3, DNAJC11, DNAJC22, DNAJC5, DNM1L, DNMT1, DOCK1, DPYD, DSCAM, DSTYK, DTNB, DTX3L, DYNC1H1, DYNC1LI2, EEA1, EHBP1, EIF2AK2, EML4,
ENOSF1, EPB41L5, EPHA6, ERI3, ESR1, EXOC4, EXOC6B, FAF1, FAM120A, FAM168B, FANCI, FBXL18, FBXL20, FBXW7, FCHSD2, FMN1, FMR1, FOXA1, FXYD3, G2E3, GABPB1, GABPB2, GALNT10, GALNT3, GATAD2A,
GDI2, GEMIN5, GFPT1, GLYR1, GMPS, GNAI3, GNAQ, GNGT1, GNPDA1, GOLGB1, GPATCH2, GPATCH8, GPC6, GPHN, GPR137, GRB2, GRHL2, GSE1, GTF2I, GTF2IRD1, GTF3C4, H4C3, HACL2, HAT1, HECW2,
HELZ, HELZ2, HERC2, HERC6, HIVEP3, HM13, HMCN1, HS2ST1, HS3ST3A1, HSP90AB1, HSPA4, HSPD1, HSPH1, IDE, IFI27, IFI6, IFITM3, IGFBP4, ILKAP, IMMP2L, INSR, ISG15, ITGA3, ITPK1, ITPR2,
ITPRID2, JAK2, JARID2, KCMF1, KCNK6, KDM2A, KDM5B, KDM6A, KIAA0319L, KMT2E, KMT5B, KNL1, KNTC1, KRT18, L2HGDH, LARGE1, LEO1, LGALS3BP, LGR4, LIMD1, LIN54, LLGL2, LMBR1, LMNA, LRP5,
LRP8, LYPD6B, MACROD2, MAL2, MALRD1, MAML3, MAP3K20, MAP4, MAP4K3, MAPKBP1, MARK3, MBD5, MECP2, MED12L, MED13, MED13L, MED27, METTL16, MKI67, MORF4L2, MRTFA, MTDH, MTIF2, MTM1, MYO1B,
MYO1D, MYO9A, NCKAP5, NCOA2, NCOA3, NCOA6, NCOR1, NCOR2, NDUFS1, NEK6, NFE2L2, NFX1, NHSL1, NLK, NOL11, NOP58, NR3C1, NR6A1, NRBP1, NRDC, NRG3, NRIP1, NSD2, NSRP1, NT5C2,
NUMB, NUP210, NXNL2, OAS3, OLA1, OSBPL10, PACS1, PAICS, PAN3, PARP14, PAXX, PCBP3, PCDHB16, PCLO, PCNT, PDS5A, PDZRN3, PFKL, PGCKA1, PHB1, PHF14, PIGM, PIK3C2A, PKP4, PLCB1,
PLCB4, PLEKHA6, PLEKHA7, PLEKHA8, PLOD2, PMEPA1, PMP22, POLE2, POLR2A, POTEF, PPCDC, PPIB, PPIG, PPM1B, PPM1E, PPP1R13B, PPP1R1C, PPP1R7, PPP2R5C, PPP6R3, PRDX2, PRKAG2, PRKCA, PRKCE, PRRC2B,
PSD4, PSEN1, PSMA3, PSME1, PTPN4, PXDN, QKI, R3HDM1, R3HDM2, RAB3GAP2, RAD51B, RANGAP1, RAPGEF1, RBBP7, RBM15, RBM17, RBM4, RBM5, RFWD3, RIGI, RILPL1, RNF13, RNF167, RNF213, RNF216,
RPL23A, RPL30, RPL32, RPL34, RPL35, RPL39, RPRD1A, RPS11, RPS6KA5, RREB1, RSBN1L, RSRP1, RTN4, S100A11, SACK1B, SAMD12, SAMD8, SAPCD2, SCAI, SEC11A, SEMA3C, SEPTIN6, SERPINA2, SERPINA3, SH3D19,
SHTN1, SIPA1L1, SIPA1L3, SKIC3, SLC1A5, SLC25A2, SLC2A13, SLC38A2, SLC9A2, SMARCC1, SMG6, SMYD3, SND1, SORT1, SP100, SPAG9, SPATA17, SPATS2L, SPPL2A, SQLE, SREBF1, SRPK2, SRRM2, SSH2, SSR4,
STARD13, STAT1, STAT3, STAU1, STK10, STK39, STRBP, SUCLG1, SUGP2, SUPT16H, SUPT20H, SYNE2, TAF15, TAF3, TAF7, TAOK2, TAPBP, TASOR2, TBC1D1, TBC1D12, TBC1D5, TBK1, TBL1X, TBL1XR1, TCF25,
TCF7L2, TENM3, TERF1, TET2, TEX14, TFAP2C, THADA, THOC1, THRB, TJP1, TM7SF2, TMEM120B, TMEM178B, TMEM63A, TMEM64, TNPO2, TOP6BL, TOR1AIP2, TPM3, TRIM33, TRIM66, TRIP12, TRPM7, TSC22D1, TTC17,
TTC27, TTC6, TUBA1B, TUBB, TUFM, TUG1, UBA1, UBE2E1, UBE2E2, UBE4A, UBE4B, UBR5, UBTF, UNC13B, UNC45A, VAPA, VDAC2, VPS13B, VPS29, VPS50, VWA8, WASL, WDFY3, WDHD1, WDPCP,
WDR70, WWOX, WWP2, XPO5, XRCC2, XRCC6, ZBTB35, ZBTB38, ZBTB7A, ZC3H14, ZC3H18, ZCCHC7, ZER1, ZFHX3, ZFR, ZHX2, ZKSCAN1, ZMIZ1, ZNF438, ZNF714, ZNRF3, ZRANB3, ZSWIM6

Gene set: MCF7 AG-14361 100NM 24H
